Experiment: LIN28A OE CD34 HUMAN GSE93256 RNASEQ UP
Species: Homo sapiens
Database: ChEA3 benchmark signatures
Content: genes that go up after a single transcription factor is knocked out, knocked down or overexpressed (GEO study)

Genes (411):
AARS1, ABCA7, ABCB10, ABCC5, ABHD2, ACSL6, ACTN4, ADAM32, ADD1, ADD2, AGO2, AKAP9, ANK1, ANKHD1, ANLN, ANP32B, AP2B1, ARHGAP11A, ARHGAP11B, ARHGEF12, ARID1B, ASAP1, ASPM, ASTN2, ASXL2,
ATAD2, ATAD5, ATG2B, ATP13A3, ATP6V0A1, ATXN3, BAZ1A, BAZ1B, BCAT1, BCLAF1, BLOC1S6, BPTF, BRCA2, BSG, C1GALT1, C2CD3, CALCOCO1, CALM3, CBX5, CCDC14, CCDC144A, CCDC71L, CCDC88B, CCNF, CCP110,
CD44, CDC27, CDK5RAP2, CENPE, CENPF, CEP152, CEP192, CEP350, CFLAR, CHD2, CHD9, CIT, CKAP5, CLN5, CNOT1, COL18A1, CPEB4, CREBBP, CTBP2, DDHD1, DDI2, DDX17, DDX3Y, DENND4A, DHFR,
DHX15, DIAPH1, DNMT1, DTL, DYNC1H1, E2F2, E2F8, ECT2, EEF2, EHBP1L1, EIF1AY, EIF3C, EIF6, EP300, ERMAP, ESPL1, EWSR1, FADS2, FANCI, FCHO2, FLCN, FNIP2, FOS, FRK, FRMD4A,
FRYL, FURIN, FUS, GALNT10, GAPDH, GCLC, GPCPD1, GTPBP1, H2AC20, H2AX, H2BC12, H3C11, H3C13, H3C14, H3C15, H4C14, HBA2, HBG1, HBG2, HECTD1, HECTD4, HELLS, HELZ, HERC1, HERC2P3,
HERC2P9, HJURP, HLA-DQA1, HLTF, HMBS, HMGB1, HNRNPA1, HNRNPA2B1, HNRNPA3, HNRNPC, HNRNPD, HNRNPH1, HNRNPR, HNRNPU, HOOK1, HSP90AA1, HSP90AB1, HSPA8, HUWE1, IGF2, IL6ST, ILF3, INSR, INTU, IPO5,
IQGAP2, ITGA4, JARID2, JMJD1C, JUND, KATNAL1, KDM5D, KDM7A, KEL, KHNYN, KIAA1328, KIDINS220, KIF11, KIF15, KIF20B, KIF23, KLF3, KMT2C, KMT2D, KNL1, KNTC1, KPNA5, KTN1, LBR, LCOR,
LDB2, LDHB, LEPROT, LIN28A, LRBA, LRPPRC, LRRK1, LSS, LTBP1, LUC7L3, MACROH2A1, MAN2A2, MARCHF6, MARK3, MATR3, MCM4, MCM6, MCM7, MDM4, MDN1, MED13L, MED9, MICAL3, MICALL2, MINPP1,
MIPOL1, MKI67, MKLN1, MMS22L, MON2, MORC4, MPV17L, MT-CO1, MT-CO2, MT-CO3, MT-CYB, MT-ND3, MT-ND4, MT-ND5, MTMR3, MYBL2, MYH10, MYH9, N4BP2L2, NAP1L1, NASP, NBAS, NCAPD2, NCAPD3, NCAPG,
NCAPG2, NCEH1, NCOA1, NCOR1, NDEL1, NEDD4, NIPBL, NONO, NPIPB3, NPIPB4, NPIPB5, NPM1, NSD2, NUCKS1, NUCLEOLIN, NUMA1, NUP153, NUP155, NUP210, OAT, OGA, PABPC1, PAICS, PCBP2, PCF11,
PCNA, PCSK5, PCYT1B, PDS5A, PDS5B, PEAK1, PGK1, PHB2, PHC3, PHF3, PHIP, PHOSPHO1, PIEZO1, PIGQ, PIGU, PKD1, PKD1P5, PKN1, PLCG2, PLLP, POLA1, POLE, POLR1G, PPIA, PPP1R12A,
PPP1R15A, PPP1R15B, PRKAR2B, PRKDC, PRPF40A, PRPF8, PRRC2A, PRRC2C, PSMF1, PTAR1, RAD21, RANBP2, RAPGEF2, RBBP4, RBM25, REL, RFWD3, RICTOR, RMND5A, RNF24, RPAP2, RPL15, RPL3, RPL41, RPL9P8,
RPS16, RPS2, RPS26, RPS4Y1, RPSA, RRM1, RRM2, RSRC2, SCAF11, SEPTIN6, SERBP1, SETD2, SFPQ, SFT2D2, SGO2, SLC11A2, SLC1A5, SLC20A1, SLC22A23, SLC29A1, SLC2A1, SLC43A1, SLC4A1, SLC7A1, SLC7A11,
SMC3, SMC4, SMCHD1, SMG1, SMG1P1, SMG1P3, SMG1P5, SNRNP200, SOD2, SON, SOX6, SPECC1, SPEN, SPTB, SREBF1, SREK1, SRRM2, SRSF10, SRSF11, SRSF2, SRSF4, SSRP1, STEAP3, STIL, STK10,
SUZ12, SZT2, TACC3, TBC1D8B, TCERG1, TENT4A, TENT5C, TET3, TFR2, TGM2, TIGD1, TLN1, TMCC2, TMEM131L, TMEM14C, TMEM45A, TMPO, TMT1A, TNRC6B, TOP1, TOP2A, TOX4, TRA2B, TRIM33, TRIM58,
TRIP12, TSPAN14, TSPAN32, TTN, TUBB2A, TXLNGY, TYMS, U2AF1, UBE2O, UBR2, UBR4, UBXN4, UGGT1, UPF2, UROS, USP15, USP24, USP34, USP7, UTY, VPS13A, VPS13C, WDR26, WDR74, WEE1,
WNK1, XRN1, YOD1, YWHAH, ZEB2, ZFY, ZGRF1, ZMYND8, ZNF207, ZNF37BP, ZNF451
